Organism: Homo sapiens
Source: Harmonizome dataset Tahoe Therapeutics Tahoe 100M Perturbation Atlas
Set type: drug perturbation
Association: gene-drug perturbation associations by differential expression of gene following drug perturbation
Measurement: gene expression by RNA-seq

Increased expression (100):
- FN1 (fibronectin 1)
- COL6A3 (collagen type VI alpha 3 chain)
- COL1A1 (collagen type I alpha 1 chain)
- MYH9 (myosin heavy chain 9)
- ITGA5 (integrin subunit alpha 5)
- SMAD3 (SMAD family member 3)
- MT2A (metallothionein 2A)
- TGFBI (transforming growth factor beta induced)
- ATP13A3 (ATPase 13A3)
- GAPDH (glyceraldehyde-3-phosphate dehydrogenase)
- TRIO (trio Rho guanine nucleotide exchange factor)
- SERPINE1 (serpin family E member 1)
- FNDC3B (fibronectin type III domain containing 3B)
- VEGFA (vascular endothelial growth factor A)
- ECE1 (endothelin converting enzyme 1)
- NAV2 (neuron navigator 2)
- CD44 (CD44 molecule (IN blood group))
- ITGA2 (integrin subunit alpha 2)
- MSN (moesin)
- KLF7 (KLF transcription factor 7)
- LTBP1 (latent transforming growth factor beta binding protein 1)
- PPFIBP1 (PPFIB scaffold protein 1)
- FLNA (filamin A)
- SHB (SH2 domain containing adaptor protein B)
- MTSS1 (MTSS I-BAR domain containing 1)
- VPS13B (vacuolar protein sorting 13 homolog B)
- GRB10 (growth factor receptor bound protein 10)
- NAV1 (neuron navigator 1)
- PLEC (plectin)
- PRELID2 (PRELI domain containing 2)
- RASA2 (RAS p21 protein activator 2)
- APP (amyloid beta precursor protein)
- PTK2 (protein tyrosine kinase 2)
- AXL (AXL receptor tyrosine kinase)
- SLC6A6 (solute carrier family 6 member 6)
- HMGA2 (high mobility group AT-hook 2)
- MAML2 (mastermind like transcriptional coactivator 2)
- RERE (arginine-glutamic acid dipeptide repeats)
- NOTCH2 (notch receptor 2)
- EXT1 (exostosin glycosyltransferase 1)
- FTH1 (ferritin heavy chain 1)
- CALU (calumenin)
- RPS2 (ribosomal protein S2)
- NKAIN3 (sodium/potassium transporting ATPase interacting 3)
- YWHAQ (tyrosine 3-monooxygenase/tryptophan 5-monooxygenase activation protein theta)
- COL6A1 (collagen type VI alpha 1 chain)
- POTEF (POTE ankyrin domain family member F)
- RUNX1 (RUNX family transcription factor 1)
- EDIL3 (EGF like and discoidin domains 3)
- ARHGAP29 (Rho GTPase activating protein 29)
- TNIP1 (TNFAIP3 interacting protein 1)
- PABPC1 (poly(A) binding protein cytoplasmic 1)
- WWTR1 (WW domain containing transcription regulator 1)
- NFE2L1 (NFE2 like bZIP transcription factor 1)
- EGR1 (early growth response 1)
- HIVEP2 (HIVEP zinc finger 2)
- COL6A2 (collagen type VI alpha 2 chain)
- COL4A1 (collagen type IV alpha 1 chain)
- ADAM12 (ADAM metallopeptidase domain 12)
- PTPN12 (protein tyrosine phosphatase non-receptor type 12)
- SBF2 (SET binding factor 2)
- RPL3 (ribosomal protein L3)
- RICTOR (RPTOR independent companion of MTOR complex 2)
- MAP4K4 (mitogen-activated protein kinase kinase kinase kinase 4)
- POLR2A (RNA polymerase II subunit A)
- VEGFC (vascular endothelial growth factor C)
- NCOR2 (nuclear receptor corepressor 2)
- FBXL7 (F-box and leucine rich repeat protein 7)
- MAP1B (microtubule associated protein 1B)
- MICAL2 (microtubule associated monooxygenase, calponin and LIM domain containing 2)
- PLAUR (plasminogen activator, urokinase receptor)
- SPOCK1 (SPARC (osteonectin), cwcv and kazal like domains proteoglycan 1)
- PDE10A (phosphodiesterase 10A)
- LPP (LIM domain containing preferred translocation partner in lipoma)
- HSPA8 (heat shock protein family A (Hsp70) member 8)
- ICAM1 (intercellular adhesion molecule 1)
- DOCK5 (dedicator of cytokinesis 5)
- TNS1 (tensin 1)
- CD59 (CD59 molecule (CD59 blood group))
- LENG8 (leukocyte receptor cluster member 8)
- STAT1 (signal transducer and activator of transcription 1)
- YEATS2 (YEATS domain containing 2)
- CLIC4 (CLIC family member 4)
- ITGB5 (integrin subunit beta 5)
- SDC4 (syndecan 4)
- SEPTIN9 (septin 9)
- FLNB (filamin B)
- RBFOX2 (RNA binding fox-1 homolog 2)
- EEF2 (eukaryotic translation elongation factor 2)
- FOSL1 (FOS like 1, AP-1 transcription factor subunit)
- FSTL1 (follistatin like 1)
- HLA-A (major histocompatibility complex, class I, A)
- COL7A1 (collagen type VII alpha 1 chain)
- ANGPTL4 (angiopoietin like 4)
- PFN1 (profilin 1)
- PPP3CA (protein phosphatase 3 catalytic subunit alpha)
- CABIN1 (calcineurin binding protein 1)
- GLIS3 (GLIS family zinc finger 3)
- RAD51B (RAD51 paralog B)
- MYO10 (myosin X)

Decreased expression (100):
HSPA5, IGFBP3, HSP90B1, VIM, TIMP3, TMSB10, IER3, NDRG1, FTL, CXCL8, CADM1, CALR, AHNAK, CANX, RPL35A, PTMA, CDH13, P4HA2, MTDH, LMAN1, EIF1, F3, UBC, SLC39A14, ERO1A,
MARCKS, NAMPT, TPM4, LIMS1, FBN1, RPS8, TPT1, RRBP1, SERPINE2, IARS1, ARL4C, COL3A1, TARS1, COL1A2, SQSTM1, RPLP1, RPS24, PNRC1, NAP1L1, S100A10, GFPT1, NPM1, YWHAZ, ERRFI1, TRAM1,
RTN3, FGFR1, GOLGB1, TMEM158, RPL31, S100A9, PJA2, KDM3A, YWHAB, MYDGF, MAP4, GBE1, RPL34, COPB2, MMP3, HSPA9, HM13, LARS1, HDLBP, PDIA4, FAM162A, JUN, CAVIN1, HILPDA, ITGB1,
KPNB1, RND3, SELENOK, SLC25A36, ZSWIM6, GARS1, SOD2, PTP4A2, ADAMTS6, UGDH, TTC3, MXI1, EEF1D, HNRNPU, HERPUD1, SP100, SLC38A2, LMNA, SPDYA, RYBP, RAB2A, ST13, PDIA5, RAP1B, PPIB

Set: Dimethyl fumarate_HS-578T
Dimethyl fumarate perturbation in HS-578T cell line (Tahoe Therapeutics)
